# LJP005 HT29 24H-NVP-BEZ235-1.11

Organism: Homo sapiens
Source: Enrichr library LINCS L1000 Chem Pert
Set type: genes differentially expressed after treatment with a drug or compound
Resource: https://clue.io/

Up-regulated or higher (127):
- ERBB3 (erb-b2 receptor tyrosine kinase 3)
- IL17RB (interleukin 17 receptor B)
- TIMP3 (TIMP metallopeptidase inhibitor 3)
- VEGFA (vascular endothelial growth factor A)
- BEX4 (brain expressed X-linked 4)
- APOD (apolipoprotein D)
- HTATIP2 (HIV-1 Tat interactive protein 2)
- MET (MET proto-oncogene, receptor tyrosine kinase)
- EDN1 (endothelin 1)
- GSN (gelsolin)
- MSLN (mesothelin)
- THBS2 (thrombospondin 2)
- BEX1 (brain expressed X-linked 1)
- TMPRSS3 (transmembrane serine protease 3)
- MXRA7 (matrix remodeling associated 7)
- ARMCX2 (armadillo repeat containing X-linked 2)
- CRIM1 (cysteine rich transmembrane BMP regulator 1)
- HNMT (histamine N-methyltransferase)
- TPP1 (tripeptidyl peptidase 1)
- GLUL (glutamate-ammonia ligase)
- TFPI2 (tissue factor pathway inhibitor 2)
- SPATA20 (spermatogenesis associated 20)
- SEMA3C (semaphorin 3C)
- DHRS3 (dehydrogenase/reductase 3)
- MEIS1 (Meis homeobox 1)
- PAPSS1 (3'-phosphoadenosine 5'-phosphosulfate synthase 1)
- MAN1A1 (mannosidase alpha class 1A member 1)
- FZD6 (frizzled class receptor 6)
- JAG1 (jagged canonical Notch ligand 1)
- TCFL5 (transcription factor like 5)
- SULF1 (sulfatase 1)
- GLS (glutaminase)
- IGBP1 (immunoglobulin binding protein 1)
- ANXA4 (annexin A4)
- YPEL5 (yippee like 5)
- TPD52L1 (TPD52 like 1)
- MXI1 (MAX interactor 1, dimerization protein)
- PROM1 (prominin 1)
- ALOX5 (arachidonate 5-lipoxygenase)
- RPS4Y1 (ribosomal protein S4 Y-linked 1)
- LEPROT (leptin receptor overlapping transcript)
- NT5E (5'-nucleotidase ecto)
- COL11A1 (collagen type XI alpha 1 chain)
- RB1CC1 (RB1 inducible coiled-coil 1)
- CHI3L1 (chitinase 3 like 1)
- ANKRD36B (ankyrin repeat domain 36B)
- ASPH (aspartate beta-hydroxylase)
- TRAF5 (TNF receptor associated factor 5)
- AZIN1 (antizyme inhibitor 1)
- CD55 (CD55 molecule (Cromer blood group))
- DAB2 (DAB adaptor protein 2)
- ABCC3 (ATP binding cassette subfamily C member 3)
- GAS1 (growth arrest specific 1)
- SLC35E2B (solute carrier family 35 member E2B)
- HBP1 (HMG-box transcription factor 1)
- RSRP1 (arginine and serine rich protein 1)
- AQP1 (aquaporin 1 (Colton blood group))
- PRUNE2 (prune homolog 2 with BCH domain)
- ITGA3 (integrin subunit alpha 3)
- GOLGA8B (golgin A8 family member B)
- CD200 (CD200 molecule)
- TRIM2 (tripartite motif containing 2)
- CELF2 (CUGBP Elav-like family member 2)
- SLC1A1 (solute carrier family 1 member 1)
- KDM3A (lysine demethylase 3A)
- INHBA (inhibin subunit beta A)
- PTPRE (protein tyrosine phosphatase receptor type E)
- PTGER4 (prostaglandin E receptor 4)
- ID4 (inhibitor of DNA binding 4)
- FEZ1 (fasciculation and elongation protein zeta 1)
- TMSB15A (thymosin beta 15A)
- SH3BGRL (SH3 domain binding glutamate rich protein like)
- ASAH1 (N-acylsphingosine amidohydrolase 1)
- RAP1GAP (RAP1 GTPase activating protein)
- DOCK9 (dedicator of cytokinesis 9)
- SEL1L3 (SEL1L family member 3)
- BHLHE41 (basic helix-loop-helix family member e41)
- MFAP5 (microfibril associated protein 5)
- EHD3 (EH domain containing 3)
- RGCC (regulator of cell cycle)
- GREM1 (gremlin 1, DAN family BMP antagonist)
- PSMB8 (proteasome 20S subunit beta 8)
- SNAP25 (synaptosome associated protein 25)
- SLC25A6 (solute carrier family 25 member 6)
- DUSP6 (dual specificity phosphatase 6)
- GOLGA8A (golgin A8 family member A)
- APBB2 (amyloid beta precursor protein binding family B member 2)
- VPS13C (vacuolar protein sorting 13 homolog C)
- ANKRA2 (ankyrin repeat family A member 2)
- WDR45 (WD repeat domain 45)
- EPAS1 (endothelial PAS domain protein 1)
- SERPINB1 (serpin family B member 1)
- FOXO4 (forkhead box O4)
- CCL2 (C-C motif chemokine ligand 2)
- RNF128 (ring finger protein 128)
- BACE2 (beta-secretase 2)
- LETMD1 (LETM1 domain containing 1)
- TRIB2 (tribbles pseudokinase 2)
- VDAC1 (voltage dependent anion channel 1)
- FAM50A (family with sequence similarity 50 member A)
- KRT18 (keratin 18)
- EEF1A2 (eukaryotic translation elongation factor 1 alpha 2)
- PNMA2 (PNMA family member 2)
- CCNG2 (cyclin G2)
- IRS2 (insulin receptor substrate 2)
- ADIRF (adipogenesis regulatory factor)
- HLA-E (major histocompatibility complex, class I, E)
- ALDH5A1 (aldehyde dehydrogenase 5 family member A1)
- BTG1 (BTG anti-proliferation factor 1)
- TRAM1 (translocation associated membrane protein 1)
- CLIC5 (CLIC family member 5)
- ORAI3 (ORAI calcium release-activated calcium modulator 3)
- RASGRP1 (RAS guanyl releasing protein 1)
- NMRK1 (nicotinamide riboside kinase 1)
- SAT1 (spermidine/spermine N1-acetyltransferase 1)
- MAFF (MAF bZIP transcription factor F)
- DNAJC6 (DnaJ heat shock protein family (Hsp40) member C6)
- CCN2 (cellular communication network factor 2)
- RPS6KA2 (ribosomal protein S6 kinase A2)
- MVP (major vault protein)
- EFNA1 (ephrin A1)
- HEPH (hephaestin)
- ASS1 (argininosuccinate synthase 1)
- AMIGO2 (adhesion molecule with Ig like domain 2)
- IDS (iduronate 2-sulfatase)
- RNASET2 (ribonuclease T2)
- KRT19 (keratin 19)

Down-regulated or lower (80):
ABCC5, ASF1B, AURKA, BIRC5, CCNA2, CCNB2, CCNF, CDC20, CDC25A, CDC6, CDK1, CDKN3, CENPU, CHEK2, CKS1B, CKS2, COL1A2, COL3A1, CSE1L, CSTA, DBF4, DLGAP5, DNAJA3, DTL, EMP3,
EZH2, FABP5, FEN1, FOXF1, GINS1, GINS2, GRWD1, H2AX, HMGB2, HPRT1, HSPA14, HSPB1, IGKC, IL6ST, JPT1, LMNB1, MCM10, MCM2, MCM3, MCM4, MCM6, MELK, MIS18A, NCAPG2, NUP85,
NUP98, PARP2, PBK, PFN2, PHGDH, PLK1, POLE2, POLR2I, PRC1, PRMT1, PRPF4, PSAT1, PTTG1, RFC3, RRM1, RRM2, SHCBP1, SKP2, SRM, SUV39H1, TIAM1, TMPO, TOP2A, TPX2, TTK,
UBE2C, UBE2S, VRK1, YKT6, ZWINT
